GSE92364 1 V 5 ASPARAGINASE MOUSE
Mus musculus, Enrichr library RummaGEO DrugPerturbations 2025

Study: GSE92364
Set type: genes differentially expressed after treatment with a drug or compound
Resource: https://rummageo.com/

Up-regulated or higher (672):
Abca5, Abca7, Abcf1, Acbd3, Acer2, Acin1, Actb, Adam23, Adcy1, Adora1, Adpgk, Aen, Afdn, Afg2a, Agap1, Ahi1, Ak6, Akap14, Akt1, Alg8, Alkbh1, Alkbh6, Anapc16, Anp32e, Ap4e1,
Apex1, App, Aqr, Arfip2, Arhgdia, Arhgef2, Arl6, Arrb2, Atf6b, Atp13a1, Atp2a2, B3gat1, B4galnt4, B4galt1, Bacc1, Bbln, Bicra, Bloc1s2, Bmal1, Bmi1, Bmper, Bnip5, Btf3, Bud23, Bzw2,
C2cd5, Cad, Caskin2, Catsper2, Catsperh, Cbfb, Cbln2, Cc2d1b, Ccar1, Ccdc110, Ccdc120, Ccdc177, Ccdc66, Ccdc86, Ccdc9, Ccnl2, Ccp110, Cct2, Cd2ap, Cd302, Cdc73, Cdcp1, Cdh17, Cdip1, Cdipt,
Cdk11b, Cdk20, Cdkn1a, Ceacam16, Ceacam18, Celf4, Cep126, Cep170b, Cep44, Ces4a, Cfap300, Cfap69, Cfi, Cgref1, Chchd10, Chd1l, Chd7, Chmp2b, Cimip2b, Clba1, Cldnd2, Clec1b, Clec4d, Cln5, Clpp,
CNTNAP5, Cobl, Col11a2, Col20a1, Coq8b, Cox18, Cp, Cpeb4, Cplx1, Cpne6, Crip2, Crisp2, Crtc1, Cry1, Crym, Ctps1, Ctsl, Ctu2, Cwc27, Cxcl13, Cyp1b1, Cyp20a1, Czib, Dad1, Ddi2,
Ddx1, Ddx18, Ddx21, Ddx27, Ddx28, Ddx39a, Ddx39b, Ddx3x, Ddx49, Ddx51, Dennd10, Desi2, Dhrs13, Dhx15, Diablo, Dimt1, Dmap1, Dnah17, Dnajc10, Dnajc17, Dnajc8, Dnhd1, Dnmt3b, Dpep2, Dpep3,
Dph2, Dph3, Dpm2, Dus2, Dync2i2, Eef1a1, Eef1akmt3, Eef1b2, Eef1d, Eef1g, Eef2, Eftud2, Eid1, Eif1b, Eif3b, Eif3e, Eif3g, Eif3i, Eif3k, Eif3m, Eif4enif1, Eif4g3, Eif4h, Eif6, Elp3,
Emd, Emg1, Entrep3, Epb41, Erc2, Eri3, Esf1, Esrp2, Etf1, Ets2, Exosc1, Exosc10, Exosc2, Exosc9, F11r, Faap20, Fam98b, Farsa, Fau, Fbxo36, Fbxw9, Fgl1, Flywch1, Fndc3b, Foxq1,
Fpr2, Fsd1, Fyb2, G6pc3, Gan, Gar1, Gcn1, Gdap1l1, Gins1, Gmeb1, Gmeb2, Gnptg, Golim4, Gps2, Grwd1, Gskip, Gtf2a2, Gtf2f1, Gtf2ird1, Gtpbp2, Gtpbp6, Hamp, Hars1, Hcn1, Hddc3,
Heatr1, Hgh1, Hmgn2, Hmox1, Hnrnpa1, Hoxc9, Hp, Hpf1, Hpx, Ibtk, Idua, Ift74, Igf2bp2, Igfbp1, Impdh1, Inafm1, Ints7, Ip6k2, Itga7, Itgb3, Itih2, Itih3, Itih4, Jade2, Jrk,
Junb, Kat5, Kcnab2, Kcnc3, Kcnd1, Kcnq2, Kcnt2, Kctd18, Kif9, Kin, Klf9, Klhdc4, Kri1, Krt28, Lcn2, Lct, Lepr, Lgalsl, Lhx1, Lins1, Lonp1, Lrfn3, Lrrc59, Lrrfip2, Lsm4,
Ltbr, Ly75, Lysmd4, Mad2l2, Magohb, Mak16, Map3k6, Mapk10, Matr3, Mbd6, Mbnl2, Mcm7, Mcrip1, Mdc1, Med16, Med24, Megf8, Megf9, Mettl1, Mios, Mob3c, MORC2, Morf4l2, Mrpl17, Mrpl52,
Mrps18b, Ms4a15, Ms4a4a, Ms4a8a, Mtcl3, Mtnr1b, Mtrr, Muc4, Mybbp1a, Myd88, Myh9, Mymk, Myt1l, Nabp2, Nap1l1, Ncln, Nedd4l, Nefl, Nefm, Nek8, Nelfe, Nfil3, Nfkbiz, Niban1, Nip7,
Nle1, Nmral1, Nob1, Noc3l, Nol10, Nol12, Myc, Nol6, Nop58, Nopchap1, Nos1ap, Nphs1, Npm1, Npm3, Nprl3, Nrbp2, Nrg1, Nsa2, Nsf, Nsun5, Nubp1, Nudcd2, Nup160, Nup188, Nup98,
Nxf1, Ofd1, Orm1, Osbpl9, P4hb, Pabpc1, Pard3, Parp2, Parp4, Pax8, Paxbp1, Pcbp3, Pcdha11, Pcna, Pde6h, Pdgfra, Pelp1, Per2, Pes1, Pgap3, Pigf, Pgm1, Phc1, Phf5a, Phf6,
Phyhipl, Pick1, Pid1, Pigo, Pigs, Pik3r3, Pim1, Pin1, Pinx1, Piwil2, Pla2g12a, Pla2g7, Plekhm3, Plpp1, Plpp5, Plppr3, Plppr4, Plrg1, Pmepa1, Poglut1, Polr1c, Polr3d, Ppan, Ppp3cc, Ppp4r4,
Ppp6r3, Prg4, Prkcsh, Prmt5, Prpf31, Prpf38a, Pspc1, Ptbp1, Ptrh1, Puf60, Pwp1, Pwp2, Pwwp3b, Pycr2, Qsox1, Qsox2, Qtgal, Qtrt1, Qtrt2, Rabggtb, Rack1, Rbm12, Rbm19, Rbm26, Rbm3,
Rbm6, Rbpms, Rccd1, Rfx8, Rhbdf2, Rin1, Riok1, RNF113A, Rnf185, Rnf220, Rnf38, Rpl10, Rpl10a, Rpl11, Rpl12, Rpl13, Rpl13a, Rpl14, Rpl15, Rpl17, Rpl18, Rpl18a, Rpl19, Rpl21, Rpl22,
Rpl22l1, Rpl23, Rpl23a, Rpl24, Rpl26, Rpl27, Rpl27a, Rpl28, Rpl29, Rpl30, Rpl31, Rpl32, Rpl34, Rpl35, Rpl35a, Rpl36, Rpl36a, Rpl37a, Rpl38, Rpl39, Rpl4, Rpl41, Rpl5, Rpl6, Rpl7,
Rpl7a, Rpl8, Rpl9, Rplp1, Rplp2, Rps10, Rps11, Rps14, Rps15, Rps15a, Rps16, Rps17, Rps18, Rps19, Rps2, Rps20, Rps21, Rps23, Rps24, Rps25, Rps26, Rps27a, Rps28, Rps29, Rps3,
Rps3a1, Rps4x, Rps5, Rps6, Rps8, Rps9, Rpsa, Rrp15, Rrp1b, Rrp9, Rrs1, Rsrc2, Rtcb, Rundc3a, Rundc3b, Rusc1, Scn10a, Scn1a, Sdad1, Sec13, Sema3f, Sema4b, Senp3, Serbp1, Sergef,
Serpina10, Serpina7, Setmar, Sf3a3, Sf3b3, Sf3b4, Sf3b5, Shroom3, Siah3, Siral2, Skil, Slc12a4, Slc17a9, Slc25a33, Slc25a39, Slc26a1, Slc35b1, Slc37a1, Slc39a14, Slc39a6, Slc39a7, Slc41a2, Slc45a1, Slc50a1, Slc5a5,
Slc7a1, Slc9a7, Slc9a8, Slfnl1, Smim33, Smpd1, Smyd5, Snap25, Snapc4, Snd1, Snrnp40, Snrnp70, Snrpc, Snrpf, Soat2, Son, Sowahb, Sox1, Spata31f3, Spata45, Spata46, Spats1, Spmip2, Spring1, Spryd4,
Spsb3, Sptbn4, Srp19, Srrm4, Srsf3, Ssr2, Ssrp1, St7, Steap4, Stt3a, Stt3b, Stx18, Styx, Swsap1, Sybu, Syce1l, Syn1, Syncrip, Syt12, Taf15, Taf1b, Tas1r3, Tasor2, Tasp1, Tbc1d2,
Tbl3, Tceanc, Tcf12, Tchh, Tcof1, Tcp1, Tdrd6, Tenm4, Thoc1, Thpo, Thumpd1, Timeless, Tma16, Tmem151a, Tmem209, Tmem268, Tmem62, Tmem82, Tmprss2, Tnfrsf12a, Tnfrsf1a, Tor2a, Tra2b, Treh, Trim67,
Trmt1, Trmt2a, Trmt6, Trmt61a, Trmu, Trp53inp1, Trpt1, Tsen54, Tshb, Tspan4, Tsr1, Tsr2, Tsr3, Tssc4, Ttll11, Tubgcp3, Tubgcp5, U2af1, Ube2d2a, Ubxn11, Ung, Urb1, Use1, Usp48, Utp15,
Utp20, Utp4, Vars1, Vmp1, Vps36, Wars1, Wdr46, Wdr55, Whr1, Wiz, Xtbd1, Ydjc, Zcchc7, Zfp280c, Zfp593, Zfp653, Zfp689, Zfp865, Zmiz1, ZNF184, ZNF446, Znrd2

Down-regulated or lower (1134):
Aadac, Aadat, Aamdc, Aard, Abat, Abca2, Abcb6, Abcb9, Abcc2, Abcc6, Abcd1, Abcd2, Abcd3, Abhd14b, Abhd18, Abhd3, Abhd6, Abi3bp, Acaa1a, Acaa2, Acacb, Acad11, Acad8, Acadl, Acadm,
Acads, Acadvl, Acap1, Acat1, Acly, Aco1, Acot12, Acot13, Acox1, Acsf2, Acsl1, Acsl5, Acsm3, Acss2, Actl9, Acy3, Adamts5, Adap2, Adck5, Adcy6, Add3, Adgrf1, ADH1C, Adh4, Adi1,
Adra1d, Afm, Afmid, Aga, Agfg2, Agmo, Ago1, Aifm3, Akap1, Akr7a5, Alad, Alb, Aldh1l1, Aldh1l2, Aldh2, Aldh4a1, Aldh5a1, Aldh6a1, Aldh7a1, Aldh9a1, Aldoc, Amdhd2, Ammecr1l, Angptl2, Ankrd22,
Ankrd29, Ankrd33b, Apln, Apoa2, Apoc1, Apoc3, Apoc4, Apoe, Apoo, Apool, Aqp11, Aqp8, Arhgap18, Arhgap24, Arhgap36, Arhgap45, Arhgap6, Arhgef3, Arhgef37, Arl5a, Arl5b, Arl6ip1, Armcx6, Arsb, Arsi,
Arsj, Asgr2, Asic5, Aspdh, Ass1, Atg7, Atosa, Atox1, Atp4a, Atp5f1a, Atp5f1c, Atp5f1d, Atp5f1e, Atp5mc1, Atp5mc3, Atp5me, Atp5mf, Atp5mg, Atp5mj, Atp5mk, Atp5pb, Atp5pd, Atp5pf, Atp5po, Atp6v1g2,
Auh, B4galt4, Bace2, Bag4, Baiap2l1, Bbox1, Bcap31, Bcar3, Bche, Bcl2l14, Bco2, Bdh1, Bdh2, Bend4, Bgn, Bltp2, Bmp7, Bphl, Brap, Bst2, Btla, Btrc, C1qtnf5, C2cd2l, C2cd4d,
C8g, Ca1, Ca14, Ca5a, Ca8, Cadm1, Cadm3, Caln1, Camk1, Camk1d, Camk4, Capn10, Capn6, Ca3, Casp8, Casp9, Cavin2, Cbr1, Ccdc171, Ccdc3, Ccdc85c, Ccn1, Ccn4, Ccnd1, Ccnd2,
Ccnd3, Ccs, Cd1d1, Cd300c, Cd300lg, Cd99l2, Cdadc1, Cdc14b, Cdc42ep4, Cdh13, Cdh9, Cdk1, Cenpa, Cenpk, Cep250, Cert1, CES3, Chchd2, Chdh, Chek2, Chodl, Chpt1, Chrna2, Chrna4, Ciart,
Cib1, Cib2, Cib3, Ciita, Cimip3, Cited2, Ckb, Clcn2, Cldn12, Clmn, Cma1, Cmbl, Cmpk2, Cnga1, Col14a1, Col16a1, Col1a1, Col1a2, Col3a1, Col5a1, Col5a3, Col6a3, Colec11, Comtd1, Coq10b,
Coq8a, Cox11, Cox5a, Cox5b, Cox6a1, Cox6b1, Cox6c, Cox7a2, Cox7b, Coxfa4, Cpeb3, Cpped1, Cpt1a, Cpt2, Creb3l3, Creg1, Creld1, Crocc2, Crybg3, Cryl1, Cryz, Cs, Csad, Csrp2, Csrp3,
Cst7, Ctcfl, Scp2, Cthrc1, Ctif, Cttnbp2, Cxcl12, Cxcl9, Cyb5a, Cyb5b, Cyb5r3, Cyp27a1, Cyp2e1, CYP2F1, Cyp4v3, Cyp51, Cyp7a1, Cyp8b1, Cys1, D130043K22Rik, Dag1, Dbi, Dbp, Dck, Dclk3,
Ddah1, Ddt, Decr1, Decr2, Dera, Dexi, Dhcr7, Dhdh, Dhfr, Dhrs1, Dio1, Disp2, Dixdc1, Dlat, Dlec1, Dlst, Dmgdh, Dnah11, Dnah5, Dnai3, Dnase1l3, Dntt, Dock8, Dolpp1, Dpp4,
Dpt, Dpyd, Dram2, Drc1, Dse, Dsg2, Dspp, Dtx3l, Dusp22, Dut, Dynll2, Dynlrb1, Dynlt3, E2f1, Ebp, Ebpl, Ece1, Ech1, Echdc2, Echdc3, Echs1, Eci1, Eci2, Ecm1, Edn3,
Eef2k, Eeig1, Egflam, Egln3, Ehhadh, Elapor2, Ell3, Elmod3, Elovl2, Elovl5, Emc9, Endod1, Entrep1, Entrep2, Hlf, Epb41l4b, Epha3, Epha7, Ephx2, Epm2a, Epor, Erbb4, Erg28, Erlin2, Esd,
Esrra, Etfa, Etfb, Etfdh, Ethe1, Etnk2, Etnppl, F13b, Fabp1, Fabp2, Fads1, Fads2, Fam107b, Fam131c, Fam149a, Fam171a1, Fam171a2, Fam184b, Fam186a, Fam234a, Fam25a, Fam81a, Fam89a, Farp2, Fars2,
Fasn, Fat4, Fbln5, Fbp1, Fbxl20, Fbxo21, Fbxo3, Fcgrt, Fdft1, Fdps, Fdx1, Fgd4, Fgf1, Fgfr3, Fhip2a, Fign, Fitm1, Fitm2, Fmc1, Fmn1, Fn3k, Fnip2, Folr2, Foxp2, Frem1,
FTL, Rufy3, Fzd7, Gabarapl1, Gal3st1, Galk1, Gamt, Gas1, Gas2, Gas7, Gatd3a, Gatm, Gba2, Gcat, Gcdh, Gch1, Gchfr, Gclc, Gclm, Gcsh, Ggact, Ghrl, Gid4, Gja10, Gjb1,
Glb1, Glcci1, Glo1, Glod4, Glod5, Glrx, Gls2, Glul, Gm2a, Gna12, Gnas, Gnb4, Gnpda1, Got2, Gpat2, Gpc6, Gpd1l, Gpr12, Gpr180, Gpr34, Gprc5c, Gpx1, Gpx6, Grpel2, Grsf1,
Gstk1, Gstt1, Gstt4, Gucy1b1, Gusb, Gzf1, H2az1, H2az2, Haao, Hacd3, Hacl1, Hadh, Hadha, Hadhb, Hagh, Hao1, Hars2, Hcfc1r1, Hdac11, Hebp1, Hectd3, Heph, Hes6, Hgd, Hibadh,
Higd2a, Hjurp, HLA-DOB, HLA-DQA1, Hmgb1, Hmgcl, Hmgcr, Hmgcs1, Hmgcs2, Hnmt, Hpd, Hpgd, Hsd11b1, Hsd17b10, Hsd17b11, Hsd17b2, Hsd17b4, Hsd17b7, Hsd17b8, Hsd3b7, Hspa12a, Hspg2, Htra1, Hycc2, Hykk,
Iah1, Icos, Ide, Idh1, Idh2, Idh3b, Idi1, Ifit2, Igfals, Igfbp2, Igsf10, Il27ra, Il6ra, Immp2l, Impa2, Impg2, Ing4, Inmt, Insig1, Iqsec1, Islr, Isoc1, Itga8, Itih6, Itm2b,
Bri3, Ivd, Iyd, Jag1, Jchain, Kat2b, Kcna2, Kcnj15, Kcnk10, Kcnk5, Kdsr, Khdrbs3, KIAA0040, KIAA0930, Kidins220, Kif13b, Kif16b, Kif1b, Kif1c, Kif26a, Klc4, Klhdc7a, Klhl13, Klhl23, Klhl4,
Klkb1, Kmt5a, Kntc1, L2hgdh, Lama1, Lama2, Lamtor4, Lclat1, Dld, Ldlr, Lect2, Lgals1, Lhpp, Lifr, Limd2, Lims2, Lipa, Lipc, Lipg, Lmo2, Lonp2, Lonrf1, Lpcat3, Lpin2, Lrit1,
Lrit2, Lrp2bp, Lrp4, Lrrc15, Lrrc3, Lrrc3b, Ltbp4, LTO1, Lum, Lzts3, Maco1, Macrod1, Madd, Mafb, Maged2, Mamdc2, Maob, Map1lc3a, Map2k6, Map3k4, Map4k2, Mapk3, Mapk9, Marchf2, Marchf8,
Mblac2, Mboat7, Mc3r, Mcat, Mcc, Mccc1, Mccc2, Mcee, Mcm10, Mcoln3, Mdh1, Mettl26, Mfap4, Mfn1, Mfn2, Mfsd2a, Mgam, Mgll, Mgmt, Mgst1, Mgst3, Micu2, Mief2, Mien1, Mif,
Miga2, Mims2, Mipep, Mkrn2os, Mlycd, Mmd, Mme, Mmp15, Mmp19, Mn1, Mogat1, Mospd2, Mov10, Mpc2, Mpdz, Mpst, Mpv17l, Mpzl2, Mrap, Mreg, Mroh2a, Mrpl14, Mrpl49, Mrpl9, Mrps35,
Msmo1, Msra, Msrb1, Msrb2, Mtarc2, Mtnr1a, Mtss2, Mvk, Mxra7, Mxra8, Myct1, Mylk, Myo6, Myorg, N4bp2, Naaladl2, Nadk2, Narf, Naxe, Ncald, Ncam2, Ncbp2as2, Nceh1, Nck2, Ndfip1,
Ndrg2, Ndrg3, Ndufa10, Ndufa13, Ndufa5, Ndufa6, Ndufa9, Ndufaf6, Ndufb1, Ndufb10, Ndufb2, Ndufb3, Ndufb5, Ndufb8, Ndufb9, Ndufc1, Ndufs1, Ndufs2, Ndufs5, Ndufs8, Ndufv2, Nectin2, Nfat5, Nfix, Nfs1,
Ngef, Nherf2, Nhsl3, Nicol1, Nid2, Nipsnap1, Nit2, Nkx2-6, Nln, Nme3, Nmnat1, Notum, Npr2, Nqo2, Nr0b2, Nr2f2, Nr3c2, Nrep, Nrn1, Nsdhl, Nsun7, Nt5c3, Nt5dc2, Ntn3, Ntrk1,
Nudcd3, Nudt19, Nudt2, Nxpe2, Nynrin, Oaf, Oat, Oaz1, Ociad2, Ogn, Olfm3, Olfml1, Opa1, OR11L1, Ormdl1, Osbpl1a, Osbpl3, Otc, P2ry1, P2ry4, Pabpc4l, Pafah1b3, Pank1, Pank3, Paox,
Papln, Papss2, Paqr4, Paqr7, Parva, Pcbd2, Pcca, Pccb, Pcdh20, Pck1, Pcolce, Pcsk6, Pctp, Pcyox1, Pcyt1a, Pcyt2, Pde3b, Pde4a, Pde7b, Pde8a, Pdgfd, Pdha1, Pdk1, Pdk2, Pdp2,
Pdpr, Pdxk, Pdzk1ip1, Peak1, Pecr, Peli2, Pepd, Pex11a, Pex7, Pgap1, Pgm1, Pgpep1l, Pgrmc1, Pheta2, Phka2, Phldb2, Phtf2, Phyh, Pipox, Pir, Pitx3, Pja1, Pkhd1, Pla1a, Pla2r1,
Plcg1, Plcxd2, Plekha8, Plekhb2, Plekhf1, Plin3, Plpp3, Pltp, Plxdc1, Plxna3, Plxna4, Plxnd1, Pmpcb, Pmvk, Pnck, Pnpla8, Pon1, Pou2af2, Ppa2, Ppara, Ppargc1b, Ppdpf, Ppfia2, Ppm1m, Ppp1r16b,
Prdx5, Prickle1, Prkaca, Prkacb, Prkcz, Prkd3, Prkra, Prlr, Prodh2, Prps2, Prpsap1, Prss23, Prxl2a, Prxl2b, Psme1, Pstpip2, Pten, Ptgds, Pth1r, Ptk2b, Ptprd, Ptprs, Pttg1, Pwwp2b, Pxdn,
Qdpr, Qpct, Rab27b, Rab3a, Rab43, Ranbp10, Rap2a, Rapgef4, Rasgrp2, Rasgrp3, Rassf3, Rbm47, Rdh10, Rdh11, Rdh16, Reln, Rem2, Retreg2, Retsat, Rexo5, Rfx4, Rgn, Rgr, Rida, Rilp,
Rmnd5a, Rnase13, Rnf123, Rnf128, Rnf13, Rnf152, Rnf186, Rnf19b, Rnf43, Rnpepl1, Robo1, Robo2, Rogdi, Ropn1l, Ror1, Rpa3, Rps6ka1, Rrm2, Rsu1, S100a1, S100a13, Samd14, Samd5, Sar1b, Sass6,
Sc5d, Scap, Scarf1, Scrn2, Sdha, Sdhaf4, Sdhb, Sdhc, Sdhd, Sec14l2, Sec22c, Sema4g, Septin9, SERHL2, Serpina6, Serpinf1, Sesn3, Sfrp1, Sfxn5, Sgcz, Sgpp2, Sh3bgrl, Sh3bp5, Sh3bp5l, Sh3glb2,
Shank2, Shf, Shmt2, Shpk, Siae, Slc10a1, Slc12a7, Slc13a2, Slc16a2, Slc16a7, Slc17a8, Slc1a4, Slc22a2, Slc22a5, Slc22a8, Slc25a1, Slc25a10, Slc25a13, Slc25a20, Slc25a22, Slc25a23, Slc25a25, Slc25a32, Slc25a42, Slc25a46,
Slc25a48, Slc27a2, Slc27a5, Slc28a1, Slc29a1, Slc2a5, Slc2a9, SLC35E2B, Slc44a3, Slc46a1, Slc46a3, Slc4a3, Slc5a6, Slc66a2, Slc67a1, Slc6a16, Slc6a5, Slc6a6, Slc6a9, Slc7a4, Slc9a9, Slco2b1, SLCO6A1, Smad3, Smarca2,
Smim1, Smim10l2a, Smim22, Sned1, Snrk, Sod1, Sord, Sort1, Sox5, Sp100, Spag9, Sparc, Spata2l, Spata6l, Spc24, Spef2, Spon2, Spsb4, Sptssa, Srd5a1, Srgap3, Srpx2, St3gal5, St6galnac3, Stab2,
Stag2, Stard4, Steap3, Stom, Sucla2, Suclg1, Suclg2, Sucnr1, Suds3, Sugct, Sult1b1, Sun3, Syap1, Syde2, Syne3, Syt1, Syt3, Sytl4, Sytl5, Tbc1d13, Tbcel, Tcea3, Tcf21, Tecr, Tectb,
Tef, Tenm3, Tex264, Tff1, Tfpi, Tgfbrap1, Themis, Thnsl2, Thra, Tk1, Tkt, Tlcd1, Tlcd2, Tlcd4, Tle2, Tle5, Tlr5, Tm7sf2, Tmc2, Tmem131l, Tmem135, Tmem14a, Tmem223, Tmem50a, Tmem63b,
Tmem64, Tmem86b, Tmprss6, Tmsb10, Tmtc2, Tmx4, Tnfaip8l1, Tnfrsf19, Tom1l1, Tonsl, Tor1a, Lcp1, Tpcn1, Tppp, Trak1, Trem2, Trim25, Trim7, Trip13, Trmt2b, Trmt9b, Trp53inp2, Trpc6, Tsc22d3, Tsen34,
Tspan31, Ttc3, Ttc36, Ttc38, Ttc39c, Ttc7b, Ttpa, Ttr, Tymp, Tysnd1, Ube2h, Uck1, Ucp2, Uevld, Ugdh, Ugp2, Ugt3a1, Ulbp1, Ulk2, Unc119, Upp2, Uqcc1, Uqcc5, Uqcr11, Uqcrb,
Uqcrc1, Uqcrc2, Uqcrfs1, Uqcrh, Uroc1, Urod, Usf3, Usp18, Usp2, Uvrag, Vdac1, Vegfb, Vipr1, Vnn1, Vps41, Vps9d1, Vwa8, Wdr45, Wdr6, Wdtc1, Wfdc1, Wnt6, Wscd1, Zap70, Zbtb44,
Zcchc24, Zfand4, Zfp276, Zfp385b, Zfp467, Zfp667, Zfp710, Zfyve1, Znrf2
